Warfarin-0.25 mg/kg in CMC-Rat-Liver-5d
Rattus norvegicus, Enrichr library DrugMatrix

Set type: genes differentially expressed in rat or human cells and tissues after a compound
Resource: https://ntp.niehs.nih.gov/drugmatrix/

Up-regulated or higher (294):
Tat Gsta3 Psme4 Swi5 Sqor Dpys Atp5mc1 Nifk Hsd17b10 Tmem11 Selenop Ppp1r3c Oas1k Cavin3 Mgat4b Wbp1l Gch1 Trap1 Atp1b1 Dram2 Stap2 Gdi2 Klf9 Rps19 Rcl1
Acaa2 Apoa5 Rpl32 C9h2orf69 H1f0 Rbis Zfp189 Emc3 Mcee Vmp1 Alcam Atp5f1a Cbr4 Atp6v0b RGD1565157 Sdhd Mpnd Hibadh Lmbrd1 Chka Ndufb8 Ttc1 Pigr C4bpa Rdh11
Rab29 Azgp1 Gdf15 C3 Mif Park7 Abat Cyp2c6 As3mt Plekhf1 Tsc22d3 Ssr2 Litaf Mrps35 Sparc Serpina11 Sc5d Retreg1 Selenof Sds Mrpl16 CES5 Rps10 Ube2g2 Pbld1
Stac3 Aadac Tbca Cyp2a2 Nop10 Arl6ip5 Echs1 Fmo5 Cdc50a Tpm4 Npc2 Sdf2l1 Tmed2 Mfsd2a Adi1 Acsl4 Fbxo9 Pgrmc1 Itih3 Pfdn5 Mrps7 Mafb Clic2 Plpp5 Rpl10
Slc25a25 Pkdcc Ccs Cebpa Ube2l6 Cstb Uox Hebp1 Htra1 Dnaja2 Csad Ttn Crem Ppcs Ivns1abp Kdelr1 Kat2b Nedd4l Use1 Echdc2 Tars1 Serping1 Rida Rapgef5 Amfr
Ltap1 Olig1 Phb2 C5l1 G0s2 Khk Fkbp11 Mrpl15 Tm9sf2 Mrpl41 Nr0b2 Avpr1a Enpp2 Rps17 Acads Pmpca Asgr2 Lrp1 Cops4 Tfam G6pc1 Akr1c14 Npm1 Cd302 Nrep
Nob1 Aifm1 Hp Cyp3a23-3a1 Agxt2 Ppa1 Psmb7 Plbd1 Clk4 Dpyd Pon1 Zfand6 Cmpk1 Cyp7a1 Acadl Ntmt1 Selenow Mgat2 Glyatl2 Apcs Gbe1 Psmb4 Abcb11 Cdo1 Ndfip1
Ugt2b15 S100a16 Cmbl Polg2 A2m Psmb10 Nupr1 Serpina3m Nudt4 Erlin1 Tst Ctsh Rpsa Tmt1a Tmem205 Apoe Pdk1 Slco2b1 Itpr3 Rab11a Nit2 Ivd Cpq Cfap20 Zc3h15-ps3
Klf15 Il6r Sephs2 Gamt Cyp51 Serpina3n Nr1i2 Wfdc2 LOC120101643 Mrpl9 Hacl1 Ahcy Pfdn1 Lamp1 Smim14 Naxd Tceal8 Fgb Cth Pacc1 Timm10 Ang Mgst1 Cyp3a18 Lurap1l
Mat1a Cxcl1 Cp Pabir1 Upb1 Comt Cldn3 Acox2 Atp5mc3 Snx5 Txn1 Nme1 Sar1b Eif2s1 Rps20 Cdc42ep4 Eef1b2 Irf7 Lcat Slc37a4 Hadh Sdhb Lypla1 Zfp354a Nubp1
Uba2 Pccb Nop9 Fmo3 Fads2 Alas1 Pxmp4 HSD3B Ube2b LOC366772 Rbbp7 Msrb1 Itih4 Mtarc1 Rarres2 Ctbs Cisd1 Srsf11 Cul3 Txndc15 Tmbim6 Llph-ps1 Klkb1 Asgr1 Bet1
Rpl39 C9 Mrpl32 Gckr Selenbp1 RGD1563521 Txndc12 Ugp2 Serpina3c Ftcd Eif4a1 Cbfb Stat3 Tmem256 Aadat Napa Mrps23 Akr1d1 Stau1

Down-regulated or lower (306):
Abcc6, Abhd14b, Abtb2, Acaa1b, Acadvl, Acly, Acox1, Acta2, Adamts1, Adh1c, Adora3, Adtrp, Akap4, Akr1a1, Akr7a3, Alad, Alb, Aldh3a2, Ap2m1, Apoa2, Apoc1, Arf4, Atf3, Atp5f1d, Atp5mf,
Atp5pb, Atp5po, Baat, Bag3, Banf1, Bcap31, Bckdhb, Btg2, Bzw1, C13h1orf115, C1h19orf12, C1qa, C1qb, C1qbp, C1qc, C1s, C5h1orf210, Ca3, Canx, Capn15, Ccdc47, Ccl6, Cd63, Cdc42, Cdh17,
Ceacam1, Ces1c, Cfi, Cfl1, Cideb, Cisd3, Cltc, Clu, Coa5, Cops9, Copz1, Cox5a, Creld2, Cxxc5, Cyb5a, Cycs, Cyp1a2, Cyp2c11, Cyp2e1, Cyp3a9, Dab2ip, Dapk1, Decr1, Degs1, Depp1,
Dhrs1, Diaph1, Dusp11, Dusp2, Dusp3, Dusp7, Dynll1, Ebp, Eci3, Ehhadh, Eif2s2, Eif4g2, Eif5, Enpep, Esd, Faap24, Fabp1, Fabp7, Fads1, Fasn, Fbp1, Fbxw5, Fetub, Fth1, Gadd45a,
Gars1, Gc, Gchfr, Gclc, Gclm, Gda, Ghdc, Gldc, Glod5, Glul, Gnb1, Gnmt, Grhpr, Gsta2, Gstm1, Gstp1, Gstt3, Gucy1b2, Haao, Hadhb, Hand1, Havcr1, Hdac1, Hmga2, Hmgb1,
Hmgn1, Hrg, Hsbp1, Hsd17b6, Hsd3b7, Hspa5, Hspa8, Hspe1, Icam1, Id2, Id3, Idh3g, Immt, Inhbe, Inmt, Insig2, Isca2, Jun, Kank1, Kdelr2, Klc4, Klf6, Pnp, Kmo, Kynu,
Lamp2, Lamtor1, Larp4b, Ldha, Ldhal1, Lhpp, Lman1, LOC100125365, LOC120102456, LOC685548, Lypla2, Manf, Marchf6, Mbl1, Mdh1, Mdh2, Mgmt, Micos10, Mpst, Mrpl17, Mrpl18, Mrpl27, Mrpl28, Mrpl42, Mrps5,
Msmo1, Mtarc2, Nap1l4, Ndel1, Ndufa3, Ndufb10, Ndufb7, Nedd8, Nfe2l2, Nipsnap1, Nlgn2, Notch2, Nptxr, Nr1h3, Nr1h4, Oaf, Osbp, Osbpl9, Oser1, Osgin1, P4hb, Pacsin3, Pah, Papolb, Papss2,
Pcbp1, Pdia4, Pdlim1, Pecr, Pemt, Pgam1, Pgk1, Phlda3, Plaa, Plbd2, Pnrc1, Popdc2, Prdx1, Prdx2, Prelid1, Prkd3, Prodh1, Prodh2, Psma1, Psmb2, Psmc5, Psmd11, Psmg1, Pts, Pttg1ip,
Pxmp2, Rack1, Rb1, Rbp1, Retsat, RGD1561181, RGD1564906, RGD1565889, Rnase4, Rnasek, Rnf10, Rnf128, Rnls, Rpl12, Rpl6, Rps3a, Rps6, Rps8, Rraga, RT1-Da, Serpina10, Serpind1, Sert1, Shmt2, Sigmar1,
Slc19a2, Slc22a1, Slc22a7, Slc25a10, Slc25a3, Slc25a30, Slc27a2, Slc34a2, Slc39a4, Smad5, Smpd1, Snrnp25, Snrpel1, Sod1, Sorbs2, Spcs3, Spp2, Sptbn1, Srd5a1, Srm, Ssna1, Stard10, Stmn1, Stmp1, Sult1a1,
SULT1C1, Sult1e1, Sult2a1, Sumo3, Tacr1, Taldo1, Tcp1, Tent2, Tgm2, Thada, Tmed9, Tmem14c, Tmem150a, Tmem50a, Tmem97, Tmpo, Tpt1, Tspan12, Ttc13, Tubb4b, Ubqln1, UGT1A6, Uqcrh, Urah, Urod,
Uso1, Usp14, Vps51, Xpo7, Xylb, Zfp36l1
